Organism: Rattus norvegicus
Source: Enrichr library DrugMatrix
Set type: genes differentially expressed in rat or human cells and tissues after a compound
Resource: https://ntp.niehs.nih.gov/drugmatrix/

Up-regulated or higher (308):
A2m, Abhd14b, Acaa1b, Acaa2, Acad8, Acadl, Acadvl, Acp2, Acsl4, Acsm2, Acyp1, Adamts1, Adi1, Adprs, Agxt2, Ahcy, Akr7a3, Alad, Alb, Anapc5, Anxa1, Aph1a, Arl1, Bcas2, Bckdhb,
Bet1, Bola1, Bri3, Bsg, Btf3, Bzw1, C1h11orf58, C1qc, C4bpa, C9, Ca3, Carhsp1, Cavin3, Ccl6, Cd1d1, Cd302, Cdc42, Cept1, Cideb, Clic2, Clpx, Cmpk1, Col18a1, Col4a1, Comt,
Cope, Copz1, Copz2, Cox7a2l, Cp, Cpn1, Creg1, Csde1, Cyb5a, Cycs, Cyp2a2, Cyp2c22, Cyp2c6, Dcxr, Dhrs1, Dnajc12, Uox, Dpys, Dram2, Eef2, Ei24, Eif4a1, Ephx1, Ephx2, Erlin1,
Erp29, F10, Fcgrt, Fcna, Fkbp1a, Fmo5, Ftcd, G0s2, Gadd45gip1, Gars1, Gck, Gdi2, Gemin6, Gjd2, Glyatl2, Glyr1, Gnb1, Grpel1, Gsta2, Gstm1, Guk1, Hacd2, Hadh, Hadhb, Herpud1,
Hexa, Hp, Hpn, Hsd17b6, HSD3B, Hsd3b7, Hspb8, Hspe1, Htra1, Iars1, Igfbp3, Inpp5b, Insig2, Insyn1, Ipo7, Itga7, Itih3, Itih4, Itpa, Kansl1l, Kcna2, Kdelr1, Pnp, Klkb1, Lage3,
Lamtor1, Lamtor2, Lcn2, Lmbrd1, LOC100910973, LOC100912041, LOC120101643, LOC685548, Lrp11, Lrpap1, Lrrfip2, Lsr, Ltn1, Mal2, Manba, Mat1a, Mbd3, Mbl1, Mdh2, Mgat1, Mgmt, Mpc1, Mpnd, Mpst, Mrfap1,
Mrpl15, Mrpl16, Mrpl28, Mrps12, Mrps24, Mrps25, Mrps7, Mtarc1, Mterf4, Ncln, Ndufb11, Nedd4, Nipsnap1, Npc2, Npm1, Nqo1, Nr1h4, Nupr1, Orm1, Osgin1, Ostf1, Papolb, Pck1, Pdia3, Pdia4,
Pdlim1, Pemt, Pgrmc1, Phlda3, Plg, Plpp2, Pmvk, Pnpt1, Pop5, Ppa1, Ppm1a, Ppp1cc, Prdx4, Psma4, Psma5, Psmb10, Psmb3, Psmb7, Psmc1, Psmc2, Psmc5, Psmd3, Psmd4, Psmd6, Psph,
Pttg1ip, Puf60, Pum3, Rarres2, Rbp1, Rdh11, Rdh5, RGD1563521, RGD1564906, RGD1565157, Rnf128, Rnf139, Rnf5, Rnls, Rpl10a, Rpl12, Rpl23, Rpl39, Rps10, Rps20, Rps6, Rrp7a, Sar1b, Sars1, Sc5d,
Sdf2l1, Sec11a, Sec11c, Sec22b, Selenof, Selenow, Sephs2, Serf2, Serpina10, Serpina11, Shfl, Shmt2, Slc10a1, Slc16a1, Slc17a5, Slc22a7, Slc2a2, Slc6a13, Slco2b1, Smim14, Smpd1, Snw1, Snx3, Sod1, Sod2,
Sparc, Spcs3, Spp2, Srd5a1, Srm, Srrm2, Srsf5, Ssna1, St3gal6, Stap2, Stbd1, Sub1, SULT1C1, Swi5, Tarbp2, Tars1, Tbca, Tcp1, Tent2, Timcc, Timm13, Timm23, Timm8a1, Tmed10, Tmed2,
Tmed7, Tmem14c, Tmem176a, Tmem205, Tmem256, Tmt1a, Tnfrsf9, Tpp1, Tprg1l, Tram1, Trim28, Tsku, Ttc1, Ttn, Tubb4b, Txn1, Tyrobp, Ube2v2, Ube2z, Ubl4a, Ubqln1, Ugdh, Upb1, Urah, Uso1,
Vps25, Vps29, Vtn, Xylb, Yipf1, Yipf5, Ywhah, Zfand6

Down-regulated or lower (292):
Dnajc3, Ndufb8, Prkd3, Esd, Pon1, Ebpl, Lman1, Eif5, LOC120102456, Ebp, Cfi, Apoa5, Mrpl30, Sult1e1, Slc25a30, Tst, Nrep, Tnf, Fads1, Ang, Dlc1, Cdc50a, Lactb2, Auh, Slc7a9,
Os9, Dnpep, S100a16, Cth, Adhfe1, Rbm8a, Cox5a, Rps15, Slc25a25, Acss2, RGD1561181, Akr1a1, Atp5f1a, Zfp36l1, Fabp7, Zfp260, Maob, Msmo1, Pnpla2, Ssx2ip, C3, Vmp1, Fkbp11, Vkorc1, Cyp51,
Serping1, Use1, Fbp1, Rpl29, Hrg, Cops9, Slc27a2, Tat, Agt, Kat2b, Dus1l, Fam120a, Nudt4, Cyp3a18, Sqor, Ndfip1, Tmem150a, Mrps23, Anapc11, Pxmp2, Fmo1, Apoe, Fgb, Xpo7, Serpina3n,
Cxcl9, Cyp2e1, Cyp3a23-3a1, Ndufa3, Tmem183a, Acadm, Glul, Apoa2, Rps8, Sult1a1, Hsd17b2, Cela1, Aadat, Fbxw5, Ndufs7, Mgat3, Fahd2a, Dhtkd1, Ninj1, Ltap1, Rps17, Tacr1, Hsbp1, Eef1b2, Cd14,
Akr1c14, Enpp3, Cltc, Pecr, Napa, Acox1, Aldh3a2, Clu, Hacl1, C18h18orf32, Cox7b, Atp5mf, Decr1, Ppp4r3a, Ndufs2, Ces1c, Sult2a1, Prdx1, Suclg1, Rpsa, Fmo3, Azgp1, Mrps16, Glod5, Uqcrh,
Cxcl12, Cd74, Chst10, Mtarc2, Acly, Ndufaf8, Tgoln2, Map2k5, Hsd17b10, Plpp3, Cyp2f4, Rps5, Fam162a, Mcee, Clec4f, Sdhb, Gsta3, Ppp1r3c, Larp7, Rpl6, Mrpl41, Pyroxd2, Icam1, Rbm25l1, Cyp1a2,
Tpt1, Lipc, Cldn3, Crym, Mif, Rab5if, Apoa1, Gne, Popdc2, Adra2b, Hspa5, Acat1, Slc22a18, Csad, Rps19, Rpl32, Pgk1, LOC302085, Wbp2, Gbe1, Amacr, Cyp4f6, Serpina3m, Mrpl14, Bach1,
Cdo1, Sert1, Tsc22d1, Asic3, Nit2, Psmb4, Copa, Jun, Son, C4bpb, Atp5mc2, RT1-Da, Gc, Aox1, Eci3, Mgst1, Rnase4, Avpr1a, Serp1, Pccb, Cpb2, Papss2, Acox2, Selenop, Atp5mc1,
Pgap6, Adora3, Rpl10, C7h8orf82, Nlgn2, Acsl1, Khk, Ddc, Pgam1, Rnf130, G6pc1, Rps3a, Pacc1, Sdc2, Etfb, Echdc2, Pabir1, Gstt3, Fetub, Gk, Abcc2, Lypla1, Phb2, Mrps35, Hsd17b12,
Tmem254, Myd88, Ldhal1, Kmo, Oaf, Abat, Mfsd2a, Pon2, Ssr1, Katnbl1, Retsat, Stac3, Ppcs, As3mt, Ldha, Chpt1, Atp5f1c, Rcl1, Ran, Cyp7a1, Smad5, Ybx3, Fabp1, Lrp6, Wbp1l,
Aldh6a1, Rida, Cyp2c11, Psmb2, Hmga2, Pold4, Ugp2, Rps11, Lgals8, Hibadh, Kti12, Pah, Atp6v1c1, Sds, Ehhadh, Gnmt, Slc38a2, Abcc6, Pts, Ppp2ca, Slc25a3, Apoc1, Arap1, Adh1c, Pbld1,
Hao2, Psmg1, Amfr, Cops4, Tspan31, Isca2, Pcbp1, Ube2b, Slpi, Ece1, Grhpr, Park7, Pigr, Rbbp7, Etf1, Prph, Ybx1

Gene list: Diclofenac-10 mg/kg in Corn Oil-Rat-Liver-1d
